CPC012 HT29 6H-geldanamycin-10.0
Homo sapiens, Enrichr library LINCS L1000 Chem Pert

Set type: genes differentially expressed after treatment with a drug or compound
Resource: https://clue.io/

Up-regulated or higher (29):
DICER1, HSPH1, HSP90B1, MYO1F, PLEKHH3, POLG2, KLHL21, STIMATE, NREP, CRB1, MPC2, CENPC, P2RY13, EML3, HNF4A, ZNF586, AMZ2, MELK, MOG, RNH1, CD320, BSPRY, PHGDH, IGHM, HAX1,
HFE, CDHR1, GAPDH, CRISP3

Down-regulated or lower (29):
APBA1, ARHGEF18, BMP10, YRDC, DHRS2, AGPAT2, ATP6V0E1, AMDHD2, XK, L1CAM, TGFBR2, LOX, CLDN15, CALU, LMO4, ITGB4, COMMD8, NIPSNAP1, DPF2, ADAMTS7, C1orf35, ATP2B1, CASP1, ARIH1, ALG12,
DDX31, WASHC3, NALF2, CARMIL1
